Set: estradiol homo sapiens gpl14550 gse35034 chdir
Species: Homo sapiens
Database: Enrichr library Drug Perturbations from GEO 2014
Study: GSE35034
Set type: genes differentially expressed after treatment with a drug or compound
Resource: http://www.ncbi.nlm.nih.gov/geo/

Up-regulated or higher (562):
AAK1, ABCA3, ABCA6, ABCA8, ABCC9, ABCG1, ABTB3, ACAN, ACKR3, ACKR4, ADAMTSL2, ADCY1, ADCYAP1R1, ADGB, ADGRD1, ADGRG1, ADGRG6, ADGRL1, ADIRF, ADTRP, AJAP1, ALDH1A1, ALDH1A3, ALX1, ANKH,
ANKRD26, ANO3, ANOS1, ANTXR2, ANXA10, APOD, APOL3, APOL6, AQP10, AREG, ARHGAP20, ARHGAP28, ARHGEF4, ARRDC4, ART5, ASB5, ASPNAT, AUTS2, AZIN2, B3GALT5-AS1, BAIAP2L2, BAIAP3, BANK1, BARHL1, BCHE,
BCL2, BDKRB1, BDNF, BEND5, BEND7, BMP6, BRME1, BRWD1, C12orf56, C14orf119, C1orf21, C1orf226, C3orf80, C8orf34, CALB2, CAMK1D, CASC15, CASP10, CBLN2, CCDC102B, CCDC144A, CCDC144BP, CCDC7, CCDC93, CCL2,
CCL3L3, CCL4, CCL7, CCND2, CCNO, CD59, CDC50B, CDH15, CDH4, CDH6, CDKN2D, CENPQ, CFAP53, CFAP68, CFI, CGA, CHI3L1, CHRD, CHRDL2, CHRM3, CHRNA7, CHST11, CIART, CIMAP3, CLEC10A,
CLIC6, CLMB, CLN8, CMAHP, CNGA3, COL15A1, COL17A1, COL26A1, COLEC12, COMP, CPE, CPNE8, CPZ, CRYL1, CSF3, CTNND2, CTSH, CTXN3, CXCL1, CXCL3, CXCL6, CXCL8, CYB5R5, CYP3A5, CYP3A7,
CYYR1, DAPK2, DAW1, DBP, DCHS1, DCLRE1B, DDIT4L, DDX60L, DHRS2, DHRS3, DLL1, DMKN, DOCK4, DOCK9, DOCK9-DT, DPYD, DPYSL4, DUSP4, ECM2, EDIL3, EDNRA, EDNRB, ELAPOR2, ELN, EMB,
EMCN, ENOX1, ENPP4, EPAS1, EPB41L4A, EPHA4, EPHB1, EPM2A, ESM1, ESR1, ESRP1, EVA1C, EVI2B, EXPH5, EYA2, F7, FABP4, FAM124A, FAM167A, FAM180A, FAM225B, FAM25A, FAM53B, FBP1, FBXL16,
FENDRR, FERMT3, FGA, FGD6, FGF7, FGFBP3, FGFR3, FHOD3, FLJ40852, FLNB, FMNL1, FNDC1, FOLR3, FOXB1, FOXO1, FTCDNL1, FZD1, GAL, GALNT12, GALNT15, GALNT3, GAS7, GASK1A, GBP4, GDF10,
GGACT, GGTLC1, GLYATL2, GMFG, GPC6, GPR160, GPR4, GPRC5A, GRB14, GRID1, GRIK2, GRTP1, GSAP, H1-0, H1-5, HAS2, HCST, HEG1, HHIP, HIP1, HLA-DPB1, HLA-DPB2, HOXA13, HOXA3, HOXA5,
HOXA7, HOXB2, HOXD8, HPSE, HSD17B2, HSF2BP, HSPA6, HTR2A, HTRA3, IFI27, IFNE, IGF1, IGF2, IGFALS, IGFBP5, IGFBP6, IGSF23, IL13RA2, IL15RA, IL17B, IL17D, IL1B, IL1RAP, IL21R, IL3RA,
IL7, IL7R, ISLR, ISM1, ITGA6, IVL, KCNJ12, KCNJ6, KCNK1, KCNMA1, KCNN4, KCTD16, KCTD4, KDM6B, KIAA1671, KIF5C, KISS1, KIT, KLHDC7B, KRT13, KRT16, KRT16P2, KRT17, KRT33B, KRT34,
KRT76, KRT83, KRT86, KRT9, KRTAP19-1, KRTAP4-8, LACC1, LAMA3, LAMC2, LAMP3, LHX2, LIMCH1, LINC00471, LINC01565, LINC02908, LKAAEAR1, LMO1, LOC100233156, LOC200726, LOC253039, LOC389831, LOC390705, LOC729680, LRRC14, LRRC15,
LRRC3, LTBP3, LUZP2, LY96, LYPD6, LYPD6B, MAFF, MAGEB1, MALL, MAN1C1, MANEAL, MAPK10, MARCHF2, MARCHF5, MBP, MCM9, MDGA1, MELTF, MFGE8, MGC39584, MGP, MILR1, MKX, MLANA, MMP1,
MMP10, MMP3, MN1, MOB3B, MOCOS, MTCP1, MTSS1, MYB, MYH11, MYL11, MYL7, MYO15B, MYO1D, MYOM2, NALF1, NAV1, NEDD4L, NGEF, NHSL1, NKX3-2, NMNAT2, NMU, NPPB, NPW, NR1D1,
NR1D2, NRCAM, NRP2, NT5E, NTNG2, NTSR1, NUDT13, ODAD2, OLFM1, ONECUT2, OPCML, OR1N2, OR7D2, OSTM1, OVGP1, P2RX5, P4HA3, PABPC1L2B, PAPPA2, PCDH10, PCDHB16, PCDHB5, PCDHB8, PCDHB9, PCSK1,
PDCD1LG2, PDE11A, PDE1C, PDE4DIP, PDGFA, PDGFRL, PER3, PF4, PGM5, PHYHIP, PIANP, PIGZ, PIK3R5, PITPNC1, PKIA, PLAAT1, PLAT, PLAU, PLCB1, PLD5, PLEK2, PLEKHH2, PLK5, PLPP3, PLXDC2,
PLXNA2, PODN, PODXL, POPDC2, PPM1N, PPP1R1C, PPP4R4, PREX1, PRLR, PROSER2, PRSS1, PRSS2, PRSS23, PRSS3, PSPH, PTGER1, PTGS1, PTPRH, PTPRN2, PTPRR, RAB27B, RAB33B, RAET1E, RAI2, RANBP17,
RAP1GAP2, RARRES1, RARRES2, RASL11A, RASL11B, RBM47, RBPMS2, RECQL, REN, RFTN2, RGS11, RHOJ, RINT1, RIPK4, RMI2, RNF212, ROBO2, RPS6KA5, RRAGB, RRM2, RRN3P1, RUNX3, S1PR1, SAA1, SACK1H,
SATB2, SCARA5, SCN9A, SCRG1, SEC14L2, SERPINA3, SERPINB7, SERPINE2, SERPING1, SET, SFRP2, SGCA, SGCG, SGIP1, SHANK2, SHC2, SHH, SHOX, SLC14A1, SLC16A14, SLC24A3, SLC30A2, SLC37A1, SLC39A8, SLC47A1,
SLC4A11, SLCO4A1, SNHG28, SNHG5, SOHLH2, SORBS1, SOX4, SOX5, SPAG1, SPATA32, SPON1, SPRN, SPTB, SPTLC3, SST, ST6GALNAC2, STAMBPL1, STARD6, STOM, SUGT1P3, SULF1, SULF2, SYCP2, SYNDIG1, SYNE1,
SYTL3, TAFA5, TDRD9, TEKT4, TENM3, TENM4, TFPI2, TGFA, TGM2, THNSL2, TIMP1, TIMP3, TLE2, TMED6, TMEFF2, TMEM132B, TMEM170B, TMEM266, TMOD1, TMTC2, TNFSF15, TNFSF4, TNXB, TP53TG3, TRAPPC6B,
TRDMT1, TRIM34, TRIM7, TSPAN11, TSPAN12, TSPAN18, TSPEAR-AS1, TTC12, TTC22, TUBB2B, UTS2B, VEGFA, VEPH1, VLDLR, VPS13D, VSTM2L, WDR33, WFDC1, WFDC8, WNT16, WSCD1, XG, XKR6, ZC2HC1C, ZDHHC14,
ZFHX2, ZFYVE28, ZG16B, ZIC1, ZIC4, ZMAT1, ZMYM1, ZNF441, ZNF454, ZNF566, ZNF681, ZNF853

Down-regulated or lower (193):
ADAMTS16, ADGRF1, ADORA2A, ADRA2A, ALX3, AMDHD1, AMELX, APCDD1, AQP7P1, ARSL, ASB12, ASB2, ASB9, BEX1, BHMT2, C1orf94, CACNA2D3, CARINH, CASS4, CCDC62, CDH18, CDK15, CDKN2B, CEACAM21, CERS4,
CES1P1, CES4A, CFAP251, CFAP95, CGNL1, CILP, CLEC14A, CLEC3B, CLRN3, CMTM5, COL21A1, CRMA, CRYBG1, CRYBG2, CSGALNACT1, CTRL, CTTNBP2, CYP2J2, DBNDD1, DEFB125, DKFZp434L192, DLX3, DNAH10, DNM1P46, DRAXIN,
EBF2, EBF3, EGFLAM, EGR3, EPCIP-AS1, EPPK1, ERAP1, ERICH2, ESPNL, F11R, FABP3, FAM107A, FAM124B, FAM27E2, FBXO16, FEZF2, FGF13, FILIP1, FLG, FLJ42393, FOXP3, FRMPD4, GDA, GJA3, GLIDR,
GSDMA, GSTM4, HOXC10, HOXC8, HSPB3, HUS1B, IDI2, INHBB, INPP5J, IRF6, ITIH5, KCNE3, KCNJ5-AS1, KCNS1, KLHL13, KNCN, KRTAP1-1, L1CAM, LAMB4, LAMP5, LAPTM5, LCE2B, LFNG, LIN7A, LINC02381,
LOC100128993, LOC100132815, LOC100505841, LPA, LRRC32, LY6K, MAB21L2, MAGEB4, MESTIT1, MGAT3, MIR137HG, MPEG1, MYOM1, NBPF22P, NINJ2, NOSTRIN, ODAM, OR10J1, OR8J1, PAIP2B, PAMR1, PCDH20, PCDH8, PDE6A, PKD1L2,
PKIB, PLCXD3, PLPPR4, PMCHL1, POTED, PPFIA4, PPP1R9A, PRSS36, PSG1, PSG8, PSG9, PTGER3, RASGRP1, RBP1, RGN, RIPK3, RNF144B, RPAIN, RUNDC3B, SACK1C, SARDH, SCAMP5, SCAPER, SCUBE3, SDK1,
SEPTIN14P20, SESN3, SLC6A1, SLITRK1, SLITRK4, SOBP, SPDYE8, SPON2, SPTB, SSX1, SSX4B, STAT4, STON1-GTF2A1L, STOX2, STUM, SYT12, TCF21, TCP10L, TG, THBS4, TMEM132C, TMEM174, TMEM26, TMOD4, TMTC1,
TNF, TPD52L3, TRAF1, TRAT1, TSGA13, TSPYL6, UBL4B, VENTX, WDR64, WNT1, ZNF423, ZNF493, ZNF510, ZNF536, ZNF608, ZNF729, ZNF880, ZP1
